BD-04-NG34_1uM
Homo sapiens, Harmonizome dataset NIBR DRUG-seq U2OS MoA Box Gene Expression Profiles

Dose=1uM, Azd-7762, DNA Repair Inhibitor;Checkpoint Kinase 1 (Chk1) Inhibitors;Checkpoint Kinase 2 (Chk2) Inhibitors targeting CHEK1, CHEK2 (Novartis, 11152667)

Link: https://pubchem.ncbi.nlm.nih.gov/compound/11152667
Set type: drug perturbation
Association: gene-drug perturbation associations by differential expression of gene following drug perturbation
Measurement: gene expression by RNA-seq

Increased expression (329):
TIMP1, RPS19, RPS11, RPL19, RPL18A, SERTAD1, RPS2, INSL4, ID3, NR4A2, CDPF1, CXCL8, RPS18, RPLP1, NNMT, RPL28, RPS5, GSTP1, RPL13A, KISS1, CSRP1, FOSB, NR4A3, CD63, KRT17,
SERF2, RPS10, KRT81, PHLDA2, RPLP2, VGF, RPL8, OAS1, PLIN5, PHLDA3, FDXR, CCL20, VIM, RPL29, GCNA, FAU, RPS9, RPL15, CCN2, NTRK1, BEX2, MAFK, SAA2, C11orf24, TMSB10,
RPL36, TM4SF1, MS4A15, TGM2, COX4I1, RPL10A, RACK1, RPL27A, SCAND1, ENO3, CITED2, PFDN5, RPL7A, RPL35, GRN, RPL23, RPL37, AVPI1, MT1E, EEF1D, GDF15, UBA52, PPIB, IFITM3, ITGB5,
NR4A1, IL18, RPL12, CCL3, NOP53, SOD2, EIF1, RPS13, POTEF, CCNI, BAX, MT2A, RPL26, RNASEH2A, SELENOM, SSR4, RPS8, GPX1, RPS4X, LY6E, ID1, CBX4, DIO3, RPL31, RPS28,
FST, DYNLL1, HSPA1A, HEXIM1, CD59, ATP6V0B, DDIT4, A2M, RHOB, RPS12, CTSB, CST3, HLA-B, CSKMT, IER5, CTSL, ATF4, PRMT1, EIF4A1, GPX4, IL11, RPL18, RPS24, RPL3, TNFRSF12A,
SDC4, MAP2K3, MRPL13, AHCY, GCH1, RRAD, ELOB, HOXD1, ACTG1, RPL41, NFKBIE, LGALS3BP, IL4I1, ZNF41, EEF2, PSMB3, MSX1, RPS17, TOB1, CLDN6, ARC, RPL22, AREG, HRNR, PHPT1,
CSNK1E, IGFBP5, ISG15, C19orf33, TMBIM6, DUSP12, IL32, RHOC, COX6B1, HLA-A, RPS21, SNAI1, SLC35G2, PTPRN, RPL4, MZT2A, IER5L, TPT1, TUBA1C, RPS15, EIF3L, RPL11, ELF3, IER2, PLAUR,
LDHA, CCL4, AEN, TRAPPC2L, MAGED2, BTG2, LGALS7B, KIFC3, KCNN3, TAGLN, PPP3CA, HLA-C, GLRX, HAGH, NBEAL1, LAMA1, HBEGF, CCND2, NDUFA6, PIM3, CD44, QSOX1, HBA2, MIMS2, CIAO2B,
GNG11, FOXO1, ID4, PRAF2, CEBPA, RHOG, GRAMD1B, BCL2L1, F2R, PGLS, ALKBH7, RNF181, IRF1, PLK3, B4GALT1, MAFF, FZD8, AEBP1, DMBT1, NFKB2, PCDH7, B2M, MDH2, RND1, ARL4D,
LRATD2, IGFBP7, SGK1, LRATD1, GRM2, UBXN6, C12orf57, UBALD2, FOS, FBL, COX6A1, PSME1, BRMS1L, GSTO1, CDC20, DUSP2, TSTD1, MFAP5, TGFA, CSNK2B, COX7C, NLRP3, ITPRIP, RPS27L, RPS25,
TAX1BP3, MYL9, RPS27, CHPF, INTS6, CDK2AP2, ZNF669, IMPDH2, RPL36A-HNRNPH2, CD320, RPL32, GRINA, PMEPA1, CADM2, PEBP1, RPS20, IER3, MZT2B, PNPLA2, TRAPPC6A, HEXA, RPS6, ZNF221, ADM, JOSD1,
CTPS1, PXDN, KLHL11, FZD7, POMGNT1, ICAM1, KBTBD2, ITGA3, CORO2B, IFITM2, MYL12A, TRAF4, TBCC, ZNF593, TXNRD1, FAM177B, PHC2, TRAF1, RPSA, PPP1R15A, C11orf96, NECTIN4, OTUD1, VPS25, SLC4A4,
RFESD, KLF2, NPHP3, LIMCH1, SLIT2, UST, S100A6, PRKAA2, LRP10, ROBO4, ZNF44, RGS20, KAT6B, BBC3, P3H2, NPPC, EGLN3, TKT, RNASEK, RPL38, KCNG1, SELENOH, TNFAIP3, TXNDC17, CLDN1,
IFI27L2, NFKBIA, CYFIP2, SMOX

Decreased expression (563):
DTYMK, KRT75, CENPM, DHRS2, REXO2, HSPB1, JPT1, TACC3, MRPL14, AP1M2, NF2, TMEM37, TMSB4X, TPM1, FOXS1, PDLIM1, TFDP1, RBP1, CLDN4, FOXO6, PACSIN3, RRM2, MYEOV, SLC12A7, PKMYT1,
UNC13D, TUBB, TEDC2, NCAPH2, THY1, LRRC20, NES, SNRPA, COL1A1, C1orf198, TUBG1, SCD, RAB7B, GPC1, PLEKHG3, TMEM109, HNRNPH3, HNRNPD, PARP2, CSE1L, KANK2, BIRC5, BMP4, MYBL2, TRIP6,
CDCA4, UQCC3, ANAPC11, CBX2, CCT7, STMN1, RFC2, KRT80, PGRMC2, MELK, HAUS8, FASN, CALB2, PDXK, GINS2, ANP32B, MMP24, HRCT1, ANXA2, MFAP2, CSDC2, CLPTM1L, STEAP3, MAP7D1, HDGF,
DNAJC8, TCF19, TNNI3, RAB15, SMG9, PDLIM7, EHD2, EDN2, ERG28, POLA2, MAB21L4, ORAI2, NR2F6, CKAP5, PALM3, LSM7, NT5DC2, DNAJC5, PFKP, HOMER3, USP35, UBTF, ARL4C, HDGFL2, MRTFA,
MTLN, ARHGEF40, SIVA1, GSN, EFNA4, CCDC85C, KCNJ3, KRT10, STRA6, CXCL14, MICALL1, JADE1, FOXP1, SYNPO, SREBF1, KLHDC8B, NAE1, WNT11, SCX, SH3BP5, BCKDK, CCDC102A, MUSK, TK1, CNN1,
NSD2, MKI67, PAFAH1B1, POLRMT, LSM2, CENPB, CARD10, EIF4EBP1, RIPOR1, LAYN, ANP32A, EXOSC7, CENPX, EEF1A2, CMSS1, CHLSN, PRPF8, NAP1L4, LMCD1, MANEAL, RBFOX2, PLCXD1, FOLR2, CCDC12, BOP1,
CBX5, CRYAB, ELAVL1, CDKN3, MTFP1, FKBP4, TMEM9, NPLOC4, THOP1, TGFBI, BCAR1, NCKIPSD, SRMS, OLFML3, SAFB, CCDC167, GSTM4, PGP, PUSL1, MOGS, MED10, PPP1R13L, PPP4C, RAD9A, MCM7,
MINDY4, ANXA6, CXXC5, IQSEC1, PFDN1, TBC1D22A, POMT1, TNS1, TNNT1, SNRPB, MID1IP1, SUPT16H, LAMA5, RAB8A, ITPKA, CAPN2, DNAJC1, NTHL1, RAB11FIP4, DVL1, CCND1, CISD3, ZFAND2B, ZNF500, AKIP1,
TNRC6B, KEAP1, EIF3B, PDZD2, RBM6, FADS2, CMTM3, TCF7L1, EIF6, RGS9BP, ADGRB2, TAF6, DYNC1LI1, ASL, SERPINB6, UBE2C, HSPBP1, PLEKHJ1, MPP2, CDT1, DBNL, ZW10, TLN2, SOX12, ROGDI,
PRPF19, COMMD4, GNB1L, FDFT1, TIMM8B, LOC112694756, THOC6, CDC16, LDLRAD4, DENR, GLIPR2, NUP62, BOK, KLK6, BLM, CUEDC1, MED22, PPP2R2D, DNAJB2, NEDD8, TIMCC, MEA1, LAGE3, SPATA33, CCNE1,
PELP1, RPN1, PPAN-P2RY11, ARSI, NRM, DHCR24, TBCD, ARFGAP3, BCAT1, RASSF7, EIF2S1, AK5, SLC35F2, HNRNPDL, CDK4, PSMD3, TAF8, GLS2, FAM168B, ACOD1, REPIN1, SSU72, NOL12, CYTH1, XRCC6,
LRRN1, UBE2Z, BAIAP2, UBE2L3, TEDC1, CCDC80, PARK7, HILPDA, TRMU, PMF1-BGLAP, CCM2, GATAD2B, CCNB2, INO80E, SAC3D1, BABAM2, CAVIN1, DNMT1, KIF4A, TANK, GPRIN1, ARFRP1, RNF187, UBE2O, NDUFB10,
CHD4, ATOX1, RAB34, PPP1R7, ESPL1, CAMK1, POLD2, ST3GAL2, SPECC1L, LMNB2, RTCB, LONP1, NT5C, MYH9, PCBP4, USP39, POLR2E, SERPINH1, TRIM47, CTSH, TBCB, DCBLD1, HSD17B4, CHAF1A, UCK1,
EIF4E2, NRGN, CDC25B, CSK, RHBDD3, DPYSL3, MTA3, SLC29A2, DDAH2, CDC123, HSH2D, DBN1, TRIO, VCP, CDC6, RNASE3, PACSIN2, LPCAT1, FXN, MFAP1, FES, RFX2, CSNK2A2, ZNF592, PHF19,
KRT15, TULP4, N4BP1, CADM4, CYREN, RASA4B, LMBR1, SEPHS1, ENO1, RELL2, POLR1A, TBC1D10B, RANBP3, GTF3C4, XPO1, NDUFAF8, PTCD1, XRCC3, LSMEM2, CDC34, CDC25C, UPP1, RNF216, POLE, ANP32E,
CNPY4, NLE1, NOL9, NDUFA9, CDCA2, INTS1, KRT8, MGAT5B, MRPS11, TEF, SLC71A2, HMGB2, ADAR, FAM50A, DCTPP1, MAGED1, MYL2, TUBA3C, POLD1, ESCO2, ZCCHC24, UAP1L1, SRGAP2, RRP36, GNPTAB,
DCHS1, HDAC3, SDF2L1, MRPL40, MARK3, SLC19A1, SPEG, LARP6, GP6, NDFIP1, EHD4, DDX56, POLR2F, SUMO2, LOXL1, MTFR2, QPRT, FAM193B, RECQL4, KDM1A, TMEM222, HDLBP, STRBP, PPDPF, PDLIM2,
PGAM5, MSH2, EMID1, FANCD2, PRPF31, MCM3, DCPS, POLR3K, TRIP10, ASXL1, COA1, EIF3C, CSTB, TMEM97, HSD17B10, ADORA1, FANCA, TRIM28, MAGED4B, KLHL22, CDKAL1, MICOS10, CLSPN, PRPF6, CTNNBL1,
RBM10, MRPL36, PHGDH, DAG1, MCM5, E4F1, SAE1, DHX38, DEF8, LMO1, NONO, EME1, TMEM80, KRT14, MRPS9, DYSF, USP5, NOP56, NOLC1, CAPZB, SERBP1, CNN3, MED25, VPS35, POLDIP2,
MAP3K6, METRNL, EDF1, PCBD2, ARVCF, LSM6, ZBTB42, CNOT1, TANC2, COA7, NAA60, RABL6, WNT6, DNAJC9, CENPF, SAMD11, THOC1, INTS11, LIN9, RTEL1, RNPS1, CTSC, BOLA2B, HNRNPA2B1, SS18,
ORC3, MAPK12, MYL6, SHB, SGO1, SUV39H1, LINC02762, NELFA, LMNA, VPS28, FXYD6-FXYD2, DNASE1, MMP23B, CGB8, RNASE12, TXNL4A, SHISA5, ATAD5, ANXA1, POLR2J, GIPC1, PPP2R2A, SNRPG, MAGEA3, LMNB1,
NFRKB, RUNX1, POLDIP3, RMND5B, CLU, MRPL52, TBC1D24, STAU1, UQCC2, NDST1, RIC8B, GNB1, RBFA, RECQL5, BCL2L12, TARBP2, KATNA1, SUN2, GRWD1, DCTN2, SGCA, ZXDB, POLD3, MRM2, SLC66A2,
BCL7C, MAPKAPK2, PNMA6A, SH3GLB1, GPS2, S100A10, POC1A, DHCR7, GTF3C5, AATF, PRIM1, CSDE1, NCAPH
